Runx1 Myod C-Jun Myoblast GSE56131 1
Mus musculus, Enrichr library RNAseq Automatic GEO Signatures Mouse

Study: GSE56131
Set type: genes differentially expressed between conditions of a GEO RNA-seq study

Up-regulated or higher (250):
1110002E22Rik, Abtb2, Acot13, Adra1a, Ahdc1, Aifm2, Akap1, Akap5, Alas1, Aldh1b1, Alpk2, Amer1, Ankrd33b, Apln, Arap2, Arhgap12, Arhgap29, Arhgef10l, Ark2n, Arvcf, Asb12, Asph, Asxl3, Atp1b4, Auts2,
Bcl6b, Bcor, Bltp3a, Bmal1, Btg2, Camk2b, Ccdc25, Cdon, Chchd4, Chrna4, Ciapin1, Cldn5, Clock, Cnnm4, Coq10a, Cox19, Cpeb4, Crem, Cry1, Crybg3, Cx3cl1, Cyp51, Dbi, Dennd2b, Desi1,
Dhcr24, Dhrs7, Dhx32, Dio2, Dll1, Dll4, Dnaja4, Dnajc27, Dnmt3a, Dok5, Dpy19l3, Dynll2, Dyrk2, E2f3, Efr3b, Egln3, Egr1, Ell2, Emcn, Esrra, Ets1, Ets2, Fam110b, Fam124b, Fam162a,
Fam220a, Fam43a, Fbxo30, Fhod3, Fmc1, Fos, Foxs1, Fzd9, Gfod2, Glrx5, Cycs, GM21987, Gm2223, Gm4459, Gm5913, Gng11, Herc3, Hexim1, Heyl, Hibch, Hmgcs1, Hoxc11, Hspb3, Idi1, Ier2,
Ifrd1, Inpp5j, Irgq, Kat6b, Kcna7, Kctd12b, Kdr, Kit, Klhdc10, Klhdc8a, Klhl28, Klhl30, Leo1, Lmcd1, Lrrc55, Lyrm7, Map3k20, Mapk6, Mdp1, Meis1, Mmp15, Mrpl53, Mtres1, Mtss2, Mup14,
Mycn, Myh2, Myo18a, N4bp2, Naa20, Naa40, Napepld, Nat14, Ndst1, Nell2, Nepn, Nos2, Npas2, Nppc, Nr4a1, Nrarp, Nrbf2, Paqr9, Patl1, Pcdh12, Pcdh17, Pde4b, Pdgfb, Perm1, Pik3ca,
Pip5k1a, Pkdcc, Plekhb2, Plekhg1, Plxdc1, Pnpla3, Polb, Ppme1, Ppp1r14bl, Ppp1r15a, Ppp1r27, Pptc7, Prdm2, Prelid3b, Prnd, Ptpn4, Rab11fip3, Rab3ip, Rabgef1, Rasl11a, Rcan1, Rchy1, Relb, Relt, Rflnb,
Rfx7, Rims4, Rnd1, Rnf115, Rnf144a, Rnft1, S100a1, S1pr3, Sack1e, Samd4, Selenos, Sema4c, Septin4, Sh3bp5, Siah2, Slc16a9, Slc1a1, Slc22a23, Slc25a36, Slc41a3, Slc67a2, Slc9a2, Snapc1, Snn, Socs7,
Sox4, Spata13, Speg, Spon2, Spsb4, Ssx2ip, St8sia5, Stox2, Styxl2, Syt17, Tead4, Tex2, Tfrc, Thap6, Thra, Timm10, Tjap1, Tjp2, Tnip1, Tnks2, Tob1, Tprn, Traf2, Trim16, Trp53i11,
Trp53inp2, Tspan12, Tspan15, Tspan2, Tuba8, Ubc, Ube2f, Urgcp, Usp16, Usp28, Vash1, Vegfa, Vldlr, Vps37c, Vtn, Vwa3a, Wfs1, Wsb1, Xlr3b, Ypel2, Zbtb17, Zfp462, Zfp609, Zhx2, Zmat3

Down-regulated or lower (250):
Cd63 Lgmn Glul Scn5a Spsb1 Prg4 9430015G10Rik Fcgr1 Acer2 Slc36a1 Hirip3 Csf3r Naa60 Hk3 Gm3375 Ndst2 Gm12424 Sned1 Rfc2 Cyb561 Nr1d2 Maco1 Lgals3 Coq10b Lilrb4b
Peg12 Msr1 Mthfd1l Per3 Mcf2l Inf2 Ephx1 Tbcd Slc4a8 Angptl7 Hps3 Rell1 Gadd45g Fancg Tmem106a Sirpb1a Slc2a6 Ap4m1 Map3k6 Ccr2 Vill Chil3 Clec4d Phka2 Zfp808
Dmxl2 Hlf Zbtb16 Rpl10a-ps1 Pgap1 Rps6ka4 Abl1 Spidr Pold3 Slc6a6 Ms4a4c Timp4 Bax Dbp Tspan4 Per2 Slc26a11 Htra4 Mmp8 Rfc3 Gnpda1 Il7r Ccl2 Vrk2 Cd200r1
Rassf4 Arhgap45 Tns2 Xdh Tsc22d3 Gm3604 Mt2 Itgam Clec2g Tmt1a2 Adamtsl2 F10 Galnt6 Ifi30 Rpl10-ps3 Cep85l Mrgpre Mfsd1 Lsm7 Tasl2 Ctps2 Pold1 Tmem50a Wee1 Herpud1
Serinc3 Lat2 Slc7a8 Slc49a3 Usp2 Jpt2 Rps12l1 Slc61a1 Cln3 Lsr Lpxn Uap1l1 Nmb Ly6c1 Gm10110 Alpk1 Plin4 Zc3h3 Clu Ms4a6c Gm6344 Slc43a3 Fnip2 Anxa9 Pdxk Jade2
Lilrb4a Sult1a1 Ppcdc Ssh3 Slc7a5 Gm12918 Niban2 Tnfrsf13b Ier3 Serpine1 BC030867 Cdt1 Stk35 Cdk19 Paqr7 Sh2d1b1 Per1 Dok2 Rpl19-ps11 Kpna2 Dok7 Ccl7 Tgfbr3l Lin9 Tep1
Lilra6 Itpripl1 Tmem175 Gcnt1 Ica1l S100a10 Cpne1 Vps16 Ptgr1 Stk11ip Wdr19 Rps16-ps2 Fam76a Tmem184c Sirpb1b Treml6 Amdhd2 Timp3 Mybl1 Coro7 Lcn2 Ly6c2 Gm13204 Ramp2 Usp22
Rangap1 Suv39h1 Coro2a Gstt2 Il6ra Rpl30 Dpep2 Chmp1b2 Mcm4 Gpr141 Eef2k Dpp7 Plp2 Dok3 Sf3b1 Cpsf4 Cys1 Cpeb1 Ptgfr Clcn7 E2f2 Fas Ankrd16 Ankrd12 Itpr2
Cd300lf Tef Card9 Tcea1-ps1 Serpina3n Fam107a Abcb1b Gm5884 Eri1 Rfx1 Ahctf1 Psip1 Galnt15 Adarb1 Ahnak Mme Timp1 Foxo3 Sox17 Rpl10-ps1 Clec2e Evi2b Fmo2 Nup93 Ift140
Rev1 Dnase2a Castor1 Napsa Agap2 Pip4p1 Hip1 Akr1b8 Pf4 Rab27a Lonrf1 Bhlhe41 Rnh1 Rpain Adh1 Gm14654 Cry2 S100a4 Gm2237 Tubgcp4 Nptn Ciart Mt1 Usp54
